Organism: Homo sapiens
Source: Harmonizome dataset LINCS L1000 CMAP Signatures of Differentially Expressed Genes for Small Molecules
Set type: small molecule perturbation
Association: gene-small molecule associations by differential expression of gene following small molecule perturbation
Measurement: gene expression by L1000 assay

Increased expression (69):
- MINK1 (misshapen like kinase 1)
- ANK3 (ankyrin 3)
- MAGEA3 (MAGE family member A3)
- CD163 (CD163 molecule)
- STAB1 (stabilin 1)
- PHKG2 (phosphorylase kinase catalytic subunit gamma 2)
- NRCAM (neuronal cell adhesion molecule)
- VAT1 (vesicle amine transport 1)
- TFPI (tissue factor pathway inhibitor)
- CXCL8 (C-X-C motif chemokine ligand 8)
- RND3 (Rho family GTPase 3)
- RAMP1 (receptor activity modifying protein 1)
- IFI6 (interferon alpha inducible protein 6)
- AHNAK2 (AHNAK nucleoprotein 2)
- LYST (lysosomal trafficking regulator)
- IKZF1 (IKAROS family zinc finger 1)
- POLR1D (RNA polymerase I and III subunit D)
- ATP2B4 (ATPase plasma membrane Ca2+ transporting 4)
- SPP1 (secreted phosphoprotein 1)
- WDR7 (WD repeat domain 7)
- CUTA (cutA divalent cation tolerance homolog)
- EGFR (epidermal growth factor receptor)
- FXR1 (FMR1 autosomal homolog 1)
- SAMSN1 (SAM domain, SH3 domain and nuclear localization signals 1)
- CDK5RAP3 (CDK5 regulatory subunit associated protein 3)
- CRABP1 (cellular retinoic acid binding protein 1)
- ETHE1 (ETHE1 persulfide dioxygenase)
- EFNA1 (ephrin A1)
- TFPI2 (tissue factor pathway inhibitor 2)
- C14orf132 (chromosome 14 open reading frame 132)
- SQSTM1 (sequestosome 1)
- KLHL21 (kelch like family member 21)
- NPC1 (NPC intracellular cholesterol transporter 1)
- SULT1C2 (sulfotransferase family 1C member 2)
- MFAP5 (microfibril associated protein 5)
- MMP1 (matrix metallopeptidase 1)
- RIOK3 (RIO kinase 3)
- P4HTM (prolyl 4-hydroxylase, transmembrane)
- IGF1R (insulin like growth factor 1 receptor)
- PLEKHA5 (pleckstrin homology domain containing A5)
- EPB41L3 (erythrocyte membrane protein band 4.1 like 3)
- CCN3 (cellular communication network factor 3)
- BHLHE41 (basic helix-loop-helix family member e41)
- PTX3 (pentraxin 3)
- ITGAM (integrin subunit alpha M)
- LAMA3 (laminin subunit alpha 3)
- GDPD5 (glycerophosphodiester phosphodiesterase domain containing 5)
- ITGB1BP1 (integrin subunit beta 1 binding protein 1)
- FBN2 (fibrillin 2)
- MAFF (MAF bZIP transcription factor F)
- SAT1 (spermidine/spermine N1-acetyltransferase 1)
- TPP1 (tripeptidyl peptidase 1)
- PRAME (PRAME nuclear receptor transcriptional regulator)
- F13A1 (coagulation factor XIII A chain)
- NUPR1 (nuclear protein 1, transcriptional regulator)
- CRYAB (crystallin alpha B)
- ENO2 (enolase 2)
- LAMC2 (laminin subunit gamma 2)
- IL1B (interleukin 1 beta)
- COL18A1 (collagen type XVIII alpha 1 chain)
- HRH1 (histamine receptor H1)
- CD14 (CD14 molecule)
- HSPA2 (heat shock protein family A (Hsp70) member 2)
- FOXO1 (forkhead box O1)
- ABCA1 (ATP binding cassette subfamily A member 1)
- RGS3 (regulator of G protein signaling 3)
- ZIC1 (Zic family zinc finger 1)
- MAGEA6 (MAGE family member A6)
- ALDH1A2 (aldehyde dehydrogenase 1 family member A2)

Decreased expression (78):
GAS1, H2AX, CDC42, KIF20A, SKP2, MCAM, GINS1, LAMP5, BIRC5, IDI1, GZMK, RFC5, H2BC8, NPY, MAD2L1, MYBL1, KANK1, MELK, CKS1B, AUTS2, CDH1, ITM2A, TOP2A, CCNA2, CENPA,
RACGAP1, GTSE1, AURKA, TFAM, SLC7A5, SC5D, DBI, TSPAN13, SLC38A1, TRIP13, AQP3, CKS2, PCNA, CXCL9, CDC25B, HMGCS1, MCM10, RRM2, FDFT1, SUV39H1, SESN1, SQLE, GATA3, PLAC8, PTTG1,
CDC25A, HMGB1, CENPE, INSIG1, TSPYL5, FEN1, NBL1, TPX2, PRPF4, EMP2, TMT1A, MSMO1, PLK1, 1060P11.3, DDIT4, DBF4, GINS2, MALL, PPP1R3C, YKT6, DLGAP5, MAP7, THAP11, UBE2C, HPGD,
MYCBP, NEMP1, CEP55

Set: BRD-A45498368_WYE-125132_HME1_24_h_0.12_um
